CPC005 VCAP 24H-helveticoside-10.0
Homo sapiens, Enrichr library LINCS L1000 Chem Pert

Set type: genes differentially expressed after treatment with a drug or compound
Resource: https://clue.io/

Up-regulated or higher (17):
IGFBP1, FMO2, NPM1, IQGAP1, ATG3, MKNK1, CALU, PTPRC, SNHG20, NOX4, GNAI3, DHRS12, NR2E3, PVR, CCR1, EGFR, CACNB1

Down-regulated or lower (9):
DSG2, HLA-DRA, ATP2A3, ATG13, CROCC, CORO1A, ID2, BCKDHB, APBB2
